# Pharmacologic Protein-Coupled Ductal Adenocarcinoma GSE117312 1

Organism: Mus musculus
Source: Enrichr library RNAseq Automatic GEO Signatures Mouse
Set type: genes differentially expressed between conditions of a GEO RNA-seq study

Up-regulated or higher (250):
Use1, Jund, Klf4, BC029722, Gtf2f1, Emc4, Gm29216, Gm14410, D8Ertd738e, Atg13, Scaf1, Zfp28, Ahnak2, Tlcd1, Ier2, Nxt1, Gm7666, Gm6750, Med26, Slc25a10, Id3, Acadl, Rps19bp1, Akt1s1, Atp6v0d1,
Pigl, Myd88, Cdkn2d, Palm, Pced1a, Itga10, Erc2, Neurl3, Cys1, Mamdc4, Ppdpf, Plekhb1, 1500011B03Rik, Map1s, Gm8355, Mrpl41, Cox14, Pakap, Mrpl51, GM10434, Sgsh, Zbtb7b, Mydgf, Pex6, Zfp688,
Atp8b5, Cpt1a, Pcyt2, Fbxl2, Rad51b, Klhl36, Cyp1a1, Ahrr, Brd2, Atp13a2, Gm10193, Idh1, Rnf225, Prkcq, Plin3, Shisa5, Gtpbp6, Adissp, Zkscan14, Mfsd11, Tnrc18, Gale, Ryr2, Gm7816, Inava, Gm9776,
Mettl25b, Nup42, Ost4, Gm20604, Gm6286, Gm14048, RP23-325D10.3, Ccdc97, Psenen-ps, Ntpcr, Gm18537, Srebf1, Gemin7, Eif2b4, Pdf, Lipg, Man2b1, Unc13a, Ubb, Ift20, Rpl5-ps2, Tiparp, Zswim7, Stx4a, Fbxl12,
Med25, Cstpp1, St7l, Nr2f6, Pnpla2, Atf5, Rpl13, Gm43442, Cenpa, Gm13835, Lmtk3, Mib2, Kctd7, Mrpl53, Acat3, Ttr, Fas, Cadm4, Rpl18-ps1, Tmem198b, Fam53b, Mblac1, Bmp8a, Zmym3, Jun,
Gm15710, Gtpbp3, Sapcd2, Plekhh3, Ubb-ps, Ndrg1, Dnajc17, Pstk, Evi5l, Dedd2, Cebpb, Mxd1, Snx15, Bola1, Dhrsx, Zfp316, Ubald2, Zfp422-ps, Ap3s1-ps1, Trub2, Mthfsl, Junb, Sec61b, Mrps26, Rpl31-ps8,
Pecr, Gm45234, Gpx1, Apoc2, Zfp444, Gm20431, Gipc1, Josd1-ps, Gm28635, Dtx3, Fbxo32, Lysmd1, Rad51c, Ppox, Hykk, Ccdc124, Tmem208, Il17rc, Eva1b, Map3k10, Pmf1, Zmynd15, Zfp428, Thap7, Itpkc,
Gm11847, Parp8, Immp1l, Zfp324, Tmem219, Id1, Gdf15, Fau, Jtb, Chchd6, Atat1, Josd2, AC245272.1, Mtrnr2l7, Zfp771, Kctd11, Gm14305, Tead3, Abhd8, Mrpl52, Gm20517, Hsbp1, Gm2541, Pop5, Psg23,
Gm12481, N4bp3, Rex1bd, Smdt1, Thap11, Accs, Rnd2, Gm4459, Rnf115, Tm7sf2, Timm29, Commd3, Znrd2, Vamp8, Anxa11, Gch1, Btg2, Gm16077, Mrpl43, Bbln, Tigd3, Bcl2l12, Tspo, Rsph3a, Abcb6,
Ssbp4, Rpl14-ps1, Ppp1r35, Mrpl57, Gm9790, Qtrt1, Hmg20b, Grip2, Nmrk1, Cdk5rap2, Gm6430, Sertad1, mt-Co2, Zfp689, Gtpbp2, Mrpl34, Trmt112-ps2, Bag6, Lpcat3, Chkb, Eif1b, Znhit2, Ddrgk1, Egln2

Down-regulated or lower (250):
1700066M21Rik, 2610021A01Rik, 4930522L14Rik, Abcb1b, AC182748.3, Adamts6, Adamtsl4, Adgrl3, Adrb2, Akap11, Akap5, Alg14, Ankrd27, Apol7a, Atad5, Atic, Atn1, AU041133, AW549877, B3galnt2, Bbs10, BC030336, BC068281, Bcl2, Bmp6,
Brca1, Card14, Cc2d2a, Ccdc116, Cd247, Cd302, Cd59b, Cdk6, Celf2, Cfl2, Chd1, Chka, Cmah, Cnot2, Cpap, Csnk2a1-ps3, Cth, Cwf19l2, Dbt, Dennd1b, Dnajb4, Dnajc21, Dnmt3a, Dusp19, E030030I06Rik,
Efemp1, Eid2b, Elk4, Elp2, Elp4, Epb41l2, Eps15, Erap1, Fbl-ps2, Fmo1, Fra10ac1, Fv1, Gab2, Garre1, Gk5, Glyctk, Gm10052, Gm10110, Gm10145, Gm10163, Gm10221, Gm10232, Gm10243, Gm10288, Gm10291,
Gm11557, Gm12070, Gm13597, Gm14117, Gm14176, Gm14326, Gm14584, Gm14681, Gm15583, Gm15725, Gm2026, Gm20656, Gm20683, Gm2445, Gm28043, Gm3055, Gm3436, Gm4202, Gm42715, Gm4374, Gm43960, Gm44790, Gm5537, Gm5641, Gm5776,
Gm6344, Gm6375, Gm6565, Gm7389, Gm8741, Gm9027, GM9747, Gm9794, Gm9797, Gprc5b, H3f3c, Haus3, Hdac1-ps, Hmgn2-ps, Hmgn2-ps1, Hspd1-ps3, Intu, Iqcb1, Itga3, Itgb6, Kif16b, Kif2a, L3mbtl3, Layn, Leng1,
Lgr6, Tgs1, Lrp6, Lrrc49, Mcmdc2, Mms22l, Mras, Mrpl23-ps1, Msh6, mt-Nd3, Nap1l1, Ndufaf1, Nf1, Nhsl1, Nopchap1, Nr6a1, Osbpl8, Osgin2, Pak6, Pbx3, Pcgf1, Pde4a, Pds5a, Pemt, Per2,
Phkg2, Phlpp1, Pigw, Pkd2l2, Pkib, Pla2g12a, Pls3, Ppat, Ppp2r3d, Prkd3, Prl8a1, Prpf4b, Ptges3-ps, Pus3, Pwwp3b, Qsox2, Qtgal, R3hdml, Rab10, Rmnd1, Rock2, RP23-328F3.4, Rpl10-ps1, Rpl10a-ps1, Rpl17-ps9,
Rpl23a-ps3, Rpl27-ps3, Rpl30-ps9, Rpl35a-ps2, Rpl35a-ps3, Rpl35a-ps4, Rpl35a-ps6, Rpl36a-ps3, Rpl39-ps1, Rps15a-ps7, Rps2-ps6, Rrp1b, Rsl1, Rundc3b, S100pbp, Sdad1, Sec16b, Setd1a, Spp1, Shld1, Slc38a9, Slc4a4, Slfn9, Sos1, Sprr1a,
Sptbn2, Ssh2, Steap1, Strn, Styx, Taf1b, Taok1, Tbck, Tbl1x, Tent2-ps1, Tmem243, Tmem268, Trip4, Ttc14, Ttc17, Ubn2, Usp1, Usp53, Utp25, Vcp-rs, Vmn1r58, Zbtb14, Zbtb37, Zbtb41, Zdhhc15,
Zdhhc21, Zfp11, Zfp202, Zfp275, Zfp386, Zfp398, Zfp455, Zfp473, Zfp51, Zfp59, Zfp61, Zfp677, Zfp784, Zfp808, Zfp82, Zfp846, Zfp85, Zfp938, Zfp939, Zfp971, Zfp976, Zmat3, Znhit3, Zscan22, Zswim9

Study: GSE117312
